CPC006 H1299 6H-pf3845-10.0
Homo sapiens, Enrichr library LINCS L1000 Chem Pert

Set type: genes differentially expressed after treatment with a drug or compound
Resource: https://clue.io/

Up-regulated or higher (89):
ABHD6 ACAA2 ADRA1A AKAP13 ALDH9A1 ALDOA ARHGEF16 ARID4B ASF1A ATP2C1 BEX4 CDC20 CDH3 CEBPZ CENPS CEP164 CEP68 CEP97 CES2 CHD4 CIZ1 CLEC1B CLIP1 CLU COPS8
COPZ1 CREBBP CXCR4 CYP2R1 DDX31 DHTKD1 DICER1 DTNA DUSP6 ENOPH1 ENSA FASTKD5 FKBP14 FOXG1 GABPB1 GRWD1 GYG2 HAVCR1 HLA-DRA HTR5A HYAL4 IER3IP1 IGF1R IGHM IL16
IL21R INHBE INTS9 KAT8 KDM5B KNL1 KRT4 MIA2 MTA1 NALF1 NCR1 NQO2 PGAM1 PLCE1 POLR2I PPAN PPP1R14B PRPF4 RGS10 RPAIN SERPINB13 SLC27A3 SMC3 SNHG20 STK38
SYNRG TALDO1 TANC2 TBC1D1 TMEM230 UBR7 ZNF783 ZNHIT2 ZNHIT6 ZSWIM1 ZWILCH ZWINT ZXDB ZXDC

Down-regulated or lower (62):
- CHD7 (chromodomain helicase DNA binding protein 7)
- BRF1 (BRF1 general transcription factor IIIB subunit)
- CD59 (CD59 molecule (CD59 blood group))
- CBFA2T2 (CBFA2/RUNX1 partner transcriptional co-repressor 2)
- AAK1 (AP2 associated kinase 1)
- ARID3B (AT-rich interaction domain 3B)
- ADIPOR1 (adiponectin receptor 1)
- DNAJC9 (DnaJ heat shock protein family (Hsp40) member C9)
- CDH2 (cadherin 2)
- ASMT (acetylserotonin O-methyltransferase)
- GBA3 (glucosylceramidase beta 3 (gene/pseudogene))
- C6orf62 (chromosome 6 open reading frame 62)
- ASGR2 (asialoglycoprotein receptor 2)
- GP9 (glycoprotein IX platelet)
- RAP1GAP (RAP1 GTPase activating protein)
- BCAN (brevican)
- EIF4B (eukaryotic translation initiation factor 4B)
- ZMIZ1 (zinc finger MIZ-type containing 1)
- GTF2H4 (general transcription factor IIH subunit 4)
- DENR (density regulated re-initiation and release factor)
- APOE (apolipoprotein E)
- PYGL (glycogen phosphorylase L)
- CALM1 (calmodulin 1)
- GHITM (growth hormone inducible transmembrane protein)
- ADGRB3 (adhesion G protein-coupled receptor B3)
- RPN1 (ribophorin I)
- ARL4C (ARF like GTPase 4C)
- CAB39 (calcium binding protein 39)
- CDC14B (cell division cycle 14B)
- OGFOD3 (2-oxoglutarate and iron dependent oxygenase domain containing 3)
- NAXD (NAD(P)HX dehydratase)
- MAU2 (MAU2 sister chromatid cohesion factor)
- FST (follistatin)
- BCAT1 (branched chain amino acid transaminase 1)
- CD44 (CD44 molecule (IN blood group))
- CAMLG (calcium modulating ligand)
- CCDC25 (coiled-coil domain containing 25)
- DNTTIP2 (deoxynucleotidyltransferase terminal interacting protein 2)
- GATA3 (GATA binding protein 3)
- BFAR (bifunctional apoptosis regulator)
- DKC1 (dyskerin pseudouridine synthase 1)
- APOC4 (apolipoprotein C4)
- CCR9 (C-C motif chemokine receptor 9)
- BRD4 (bromodomain containing 4)
- HERC6 (HECT and RLD domain containing E3 ubiquitin protein ligase family member 6)
- LHPP (phospholysine phosphohistidine inorganic pyrophosphate phosphatase)
- BAHD1 (bromo adjacent homology domain containing 1)
- HMBS (hydroxymethylbilane synthase)
- EHMT1 (euchromatic histone lysine methyltransferase 1)
- ZNF862 (zinc finger protein 862)
- KLF3-AS1 (KLF3 antisense RNA 1)
- HEMK1 (HemK methyltransferase 1, mitochondrial release factors N(5)-glutamine)
- DSG2 (desmoglein 2)
- ALAD (aminolevulinate dehydratase)
- FNDC3A (fibronectin type III domain containing 3A)
- ACOX1 (acyl-CoA oxidase 1)
- HAUS7 (HAUS augmin like complex subunit 7)
- CCL5 (C-C motif chemokine ligand 5)
- GNB5 (G protein subunit beta 5)
- H2AC11 (H2A clustered histone 11)
- IGFBP1 (insulin like growth factor binding protein 1)
- FUBP1 (far upstream element binding protein 1)
